Gene list: Ofloxacin-3000 mg/kg in Water-Rat-Kidney-3d
Species: Rattus norvegicus
Database: Enrichr library DrugMatrix
Set type: genes differentially expressed in rat or human cells and tissues after a compound
Resource: https://ntp.niehs.nih.gov/drugmatrix/

Up-regulated or higher (324):
Arl2bp, Kiaa0930, Sfr1, Dmgdh, Bpnt1, Prps1, Thnsl2, Ybx3, Pgrmc1, Rhot1, Calm3, Cisd1, Alad, Sdcbp, Ephx2, Samm50, Myo9a, Emc3, Pxmp4, Klk1b3, Glyatl2, Srsf5, Cyp4a8, Pecr, Mrpl32,
Cdv3l1, G3bp2, Nit1, Irak2, Hrk, Pgap6, Ptcd3, St3gal6, Psmd6, Etnk1, Bdh2, Slc25a3, Ppp2r1b, Bkgd, Slc25a10, Acta2, Mtm1, Tsc22d1, Atp6v1a, Psat1, Crem, Ppcs, Klf15, Pcbp4, Ppp2cb,
Tsc22d3, Atp5mc3, Slc4a4, Rapgef5, Gnptg, Tcp1, Lyplal1, Dab2ip, Atp5f1a, Canx, Pttg1ip, Iah1, Selenbp1, Gstt3, Slc37a4, Pcbp1, Folr1, Hspa8, Tmem183a, Slc3a1, Cxcl11, Coa5, Wdr1, Hdac6, Mtarc2,
Stard7, Cib1, Abhd14a, Dusp2, Eef1b2, C1qbp, Cd63, Tmem252, Slc22a18, Rps20, Terf2ip, Slc19a1, Gldc, Gclm, RGD1564906, Fmo3, Igfbp3, Ube2f, Tomm22, Abhd14b, Cnn3, Fkbp5, Hbs1l, Phb2, Ppp2ca,
Kgd4, Tmem147, Slc6a18, Vmp1, Sccpdh, Sumo3, Crot, Ptgds, Atp5po, Slc27a2, Abhd17c, Hnrnpk, Ube2j2, Lage3, Rita1, Spp2, Cth, Sdhb, Sf3b2, Slc22a1, Sptbn1, Msrb1, Cpt1a, Adhfe1, Selenop,
Sec31a, Hnrnpa1, Ndel1, Klc2, Pabir1, Cyp1a1, Cox5a, Atp1b1, Rtl8a, Chd1l, Manba, Muc17, Ctbp1, Ccni, Osgin1, Arid2, Snx3, Klf9, Aifm1, Dhtkd1, Rin2, Zfp354a, Pnpla2, Barhl1, Trappc1,
Zfand6, Lamp1, Gars1, Aldh6a1, Grn, Dync1i2, Atp6ap2, Stradb, Ciapin1, RT1-DMb, Ndrg1, Bri3, Il33, Dlat, Amfr, Cotl1, Kiaa1191, Fam107b, Ctsc, P4hb, Herpud1, Ubqln1, Ethe1, Atp6v1c1, Gucy1b2,
Rrp7a, Rab11fip5, Lypla2, Ak2, Sypl1, Ctsl, Cyp2e1, Gamt, Ndufs7, Ezr, Nat8f3, Cdk11bl1, Retsat, Ncbp1, Lrpap1, Mrfap1, Rpl6, Kansl2, Slc7a12, Ube2z, Plbd2, Rnpep, Olr1, Cldn7, Sap30bp,
Pccb, Cpq, Cipc, Cyb5a, Prss8, Cxcl10, Gipc2, Rraga, UGT1A6, Cryz, Pyroxd2, Fmo1, Cul3, Nipsnap1, Plpbp, Fth1, Rbpms2, Dpp4, Perp, Atp1b3, Nr1h4, Npm1, Eci3, Ndufa3, Psmc1,
Comt, Rnf181, F3, Serp1, Kcna2, Vps51, Snw1, Lamtor1, Uhrf2, Maf1, Sult1c2a, Tmlhe, Thada, Slc38a2, Aldh3a2, Ddx27, Ak4, Furin, Prpsap2, Vdac2, Cela1, Nme3, Abtb2, Sesn1, Rnf10,
Gpha2, Echs1, Psmd2, Aspa, Nherf1, Ivns1abp, Uso1, Clpx, Tbc1d14, Wdr83os, Usp2, Clp1, Pah, Rhoa, Glb1, Mrpl15, Smad5, LOC120102456, Plekhb2, Adora3, Ndufb11, Sec11a, Minpp1, Tmbim6, Glul,
Higd2a, Wbp2, Pnp, Gstp1, Gclc, Septin4, C13h1orf115, Oxa1l, Acss2, Pck1, Anp32e, Gabarap, Podxl, Plau, Epb41l5, Ppfia4, Lhpp, Ceacam9, Ctsd, C17h6orf62-ps1, Fbxo7, Gsta2, Bud31, Cd74, Bzw1,
Tln2, Slc25a33, Cdkn1a, Ube2b, Prodh1, S100b, Inpp5b, Btbd2, Snx5, Crtap, RT1-Da, Rmdn3, Grhpr, Ccdc47, Psmd3, Rnps1, Adh1c, Sat2, Timm17a, Pgam1, Hmgn1, Ppm1b, Rnasek, Acox1

Down-regulated or lower (276):
Irf2bpl, Glod5, Dnpep, Sertad2, Trappc6a, Anpep, Rps15, Rab29, Id3, Trio, Cpd, Plec, Oxr1, Atp2b1, Abi1, Pdpk1, Creg1, Nt5e, Hpgd, Gpx3, Rcor1, Hand1, Alas2, Tgm2, Kdm5b,
Bnip3l, LOC100125365, Msl2, Rpl10a, Nf1, Kank1, Mrpl28, Nedd8, Espn, Wbp1l, Mrpl18, Ints13, Nfib, Urod, Uqcrh, Mmp2, Cdkn1c, Tceal9, Alb, S100a4, Ddc, Cdc42, Rbis, Acot9, Fbln5,
Cdh1, Ccnt2, Slc22a2, Hmga2, Ggh, Psmc2, Nrep, Asxl1, Med1, Acy1, Selenow, Calm2, H1f0, Umod, Dhrs11, Lrp2, Ybx1, Rps6, Gchfr, Psma5, Aadat, Chchd3, Son, Eif3a, Eps8,
Txn1, LOC302085, Lactb2, Klf4, Ldhal1, Psmb4, Atp5mf, Marcks, Rps3a, Gsta3, Dusp11, Atp6v0e2, Rmi1, Prph, Capn15, Sars1, Igfbp5, Cstb, Banf1, Ddit4l, Tpm2, Wsb2, RGD1565157, Ibsp, Tnf,
Papola, Rpsa, Hrg, Tubb4b, Apoe, Akr1b1, Clcnka, Rida, Rpl12, Mtdh, Irak1, Sostdc1, Ppp1r1a, Cpne3, Maf, Krt7, Tyrobp, Selenof, Bsg, Gda, Rbm39, Fgf9, Atp5mc1, Scn4a, Stmn1,
Col6a3, Gatm, Dyrk2, Gbe1, Stt3b, Anapc5, Tpt1, Fxyd2, G6pc1, Dgkg, Rpl10, Cxcl12, Nr2f2, Defb1, Cycs, Ahcy, Nptxr, Tmem14c, Alcam, Ldha, Nme2, Hip1, Use1, Tln1, Srxn1,
Echdc2, Acadl, Hspa5, Mrps5, RGD1561181, Stard10, Znrf1, Psmb3, Rpl23, Fahd2a, Vim, C18h18orf32, Bend5, Nid2, Tuba1b, Parp16, Mgat3, Enpep, Dynll1, Hao2, Psph, Agxt2, Anxa1, Ndufv2, Slco1a1,
Acat1, Spon1, Rpl32, Pts, Tagln, Qki, Sod2, Ndufs2, Hp, Gpr21, Acaa2, Prdx1, P4ha1, Mfn2, Khk, Bckdhb, Eef2, Rps17, Rnls, Rpl35a, Add3, Galnt2, Inhbe, Nedd4l, Slc39a8,
Ppp4r3a, Fos, Rreb1, LOC103690178, Popdc2, Abcc4, Dcxr, Pklr, Commd6, Gc, Pcolce, Tnc, Pdia3, Ccl2, Sparc, Me1, Calb1, Nudt4, Flna, Acadm, Uty, Desi2, Mxd4, Cox7b, Epcam,
S100a16, Baat, Abcc1, Rps10, Cdc50a, Bmal1, Inmt, Cideb, Myh9, Spp1, Ptprj, Pitrm1, Mpc1, Trpm7, Cxxc5, Nlgn2, Rnaset2, Hspe1, Lyz2, Zfp36l1, Psmb7, Ran, Sert1, Wipf1, Rps11,
Tmed7, Zfp36l2, Faap24, Tagln2, Dnajc15, Map3k12, Cavin1, C5h1orf210, Col4a1, Hnmt, Eln, Dcn, Dusp7, Rps19, Pdgfa, Ddx6, Hmox1, Gpm6a, Pcmtd2, Plpp3, Ndufb8, Rpl39, Tgoln2, Lman1, Secisbp2l,
Tff3
